Gene list: NEDD8
Organism: Homo sapiens
Source: Harmonizome dataset CM4AI KOLF21J CRISPRi Gene Perturbation Atlas
Set type: gene perturbation
Association: gene-gene perturbation associations by differential expression of gene A following perturbation of gene B
Measurement: gene expression by RNA-seq
neural precursor cell expressed, developmentally down-regulated 8.  (NCBI Entrez Gene Database, 4738)

Increased expression (411):
OR52A1, PCDHA9, SPATA16, MTERF2, APOH, BNIP3, RGPD5, GADL1, FTH1, UBXN11, TFF3, VWA1, HSD11B1, L1CAM, FXYD2, C11orf52, DNAH1, KCNH1, TDRD12, PLB1, CFAP44, PIWIL2, MYCT1, LEF1, C1QTNF3,
GADD45B, TRIM69, PDE4C, ZXDB, ANKRD37, VSTM5, ACTG2, CCDC117, PLPPR4, NOXRED1, ADGRL4, SP5, CDH18, ENPP2, BANK1, TTC29, IGFBP2, PPIL1, TAGLN, EPN2, KDM7A, CELSR3, EOMES, TRAF7, RCAN2,
TAX1BP1, FGD3, CYTIP, KCNJ8, KCNJ6, SLC5A8, LRRTM1, CEP290, SLC5A2, RP1L1, CCDC142, PKP1, TM4SF1, GAL, CHRND, PON1, CCDC62, USP21, CTHRC1, ADRB2, DUSP10, OR2AG2, PCDHA1, CHRNB2, LRRC63,
HEPHL1, S100A2, NUDT18, SMS, ZBTB33, CRIP1, CRX, B3GNT3, RASSF6, BMP5, PODNL1, PLXNA2, AIPL1, DPYSL4, HTR3E, TSHZ1, MYO16, TRNT1, ADAMTS20, GLIS1, MFAP4, GYPE, SNAP25, FAM86B2, SCNN1G,
EFNA1, PRL, C6orf52, GPR22, FBXO4, TNFAIP3, DCP1B, ZNF324B, RGPD6, GAPDH, TDRD7, CA3, CXCL9, BRINP2, TAOK3, CDKL4, RPS7, VDAC3, IGSF23, SMPX, LMNTD2, FMO2, ELOVL2, ZNF524, SDCBP2,
NUTF2, KDR, CSAG3, PRDM7, SLC22A1, RHNO1, BAALC, GRAP, PROC, GPX2, MCHR1, YIPF7, STPG3, MUCL3, H4C11, LOC124903372, TMT1B, IL6ST-DT, TMSB15C, EPCIP, MAJIN, CBY2, UNC93A, TOGARAM1, PLAAT4,
CABCOCO1, RTL5, HROB, TMEM121B, CHCT1, SPMIP11, PCDHGC3, ZC3H11A, NECTIN4, OAS3, KRABD3, PTPRB, CLDN1, ZBTB14, TRIM68, EDAR, PTPRR, SPDYE6, LURAP1L, PTMS, HRH4, KDM3A, ZNF853, NDRG1, SCARA3,
FAM3D, POLR2J2, FAM43B, FAM43A, TMEM183A, SLC12A1, LENG9, CCR4, ZFP3, NR0B1, SAMD14, SAMD10, SEMA3G, RUNX3, THPO, BBS5, ZSWIM3, POLR2D, C1orf167, TLR5, AWAT1, TPTE, LGSN, B9D2, CPO,
ACD, NCR3LG1, NTN5, KEL, FBXO39, DACT1, CCDC157, CCDC152, MMAA, ZGLP1, KCNK3, SERPINI2, AKR1B15, GNG3, CDH17, FCN3, TLCD2, IP6K3, FSTL1, CYP4Z1, RPGRIP1, FUT3, POTEJ, LOC730098, KLHDC8A,
TBC1D28, TMIGD2, VILL, CD177, HSPB2, HLA-DQA1, PLSCR1, UTS2B, INHA, ADAM7, TDRD10, SC5D, ARG1, CPA2, PGK1, CLEC4C, BCO1, CCDC184, TRIM55, APBB1IP, NUPR1, LMOD2, ZNF548, RNFT1, DNTT,
HHAT, KLK5, TTLL11, KLK6, TEX12, DNAH12, NLRC4, RAD51AP2, KLHL1, PHYHIP, BTNL9, MLIP, ARR3, IL11, LMOD1, TMPRSS15, VPREB3, IRX6, EPSTI1, PLA2G5, ZNF619, C5orf47, C10orf105, NLRP1, KCNA3,
IL17D, FLNC, MEIOB, DNAH8, DNAH6, DRC1, ELL3, TMEM255B, ZNF112, FAM181B, ITIH6, GAD1, NR4A1, NR4A2, PLA2G15, DGKG, PANO1, LEP, OR52N2, RNASEL, PROM2, CCDC170, FTL, TMEM215, RIPK2,
EIF3CL, ALLC, HTR4, SYTL3, GPHA2, FAT2, BCL2L10, BCAS1, TRPM6, OCA2, UBXN10, TMEM86B, FCHSD2, TRIM3, A1CF, C4orf33, GPRC5A, NRG4, CLUL1, KCTD4, TAS2R46, GJB5, PPP1R36, PADI1, TGM2,
GSTO1, PTCH1, ALDH1A2, PLOD1, CA8, SELENOM, CEP83, PGD, KCTD10, ADAM23, SERF2, TUBB2A, ANKRD13C, PPFIA4, HSDL2, FBL, RIMKLA, PEBP1, ACSBG1, FNDC3A, RAB15, TMEM9, RCOR1, SPINT2, NQO1,
TNKS2, EGLN1, CCDC191, ADCY3, SIPA1L2, VCAN, MAP3K8, TMEM106A, P3H1, ABTB3, PIK3R5, BANF1, ZNF845, ITPKB, JAG1, WEE1, HP1BP3, GMPR, SEZ6L2, IFI27L2, SEC61G, ERAL1, LHPP, HLA-F, NOP16,
PTCHD4, DDX60L, UBE3A, CORO2A, PSMB5, CCL26, P4HA1, DZIP3, CNNM4, RPS17, PDZD8, NR3C2, LPAR1, PAFAH1B3, SNTB2, SCFD1, CDV3, YBX3, DSEL, DNAJC1, AP3S1, NR5A2, SYT1, COA5, GNAI3,
IGF1R, OAT, COMMD1, HSCB, ZNF567, TOP6BL, AIF1, MINPP1, PIGW, GID4, ST3GAL4

Decreased expression (282):
PDE3A, DYRK1B, ZNF443, PRR14, TERF1, PCYT2, ADARB2, WDR24, NEDD8, WFS1, ATG9A, ARGLU1, SACK1H, DPYD, ZNF600, GPATCH3, EPDR1, ITGA9, ZDHHC15, H3C6, MET, MCU, B4GALT7, SLC38A4, TEX9,
EVL, CACYBP, SLC27A4, NUP210L, TRPM7, PABPC1L, BOD1, SPOCK1, CDK5RAP2, AK1, CPOX, TMEM141, FLT3, BMF, ZNF517, BNIP1, NOL12, IMPDH2, COL12A1, FGF20, NEXN, SCTR, ZFYVE1, C2CD2L, NR2F6,
MEF2B, NUDT1, NECAP1, AP3D1, CHGA, HMGN2, XKR9, KAT5, FABP6, RET, MYO1H, BGLAP, SLIT1, FILIP1, RBP5, SLC2A10, PDLIM3, RASA4B, AIFM2, BSPRY, CLVS2, SPR, OVCH2, PAIP2B, FBXL19,
ATF7IP, C2CD3, IGF1, SFRP1, BPHL, ZNF723, PCDH17, C1QL1, PCBP1, ING2, HCN4, NCKAP5L, NPIPB7, ZNF350, NPC1, C10orf143, CNRIP1, GALNT17, SPRYD3, BRD3OS, ARMC7, MPHOSPH10, CMKLR1, CEP120, FERMT3,
ARFIP2, CYP27C1, IKBKG, MYB, ESRP1, RAB11FIP5, PCDHB15, PDCL3, IRF1, PCTP, DDX46, ZNHIT6, ZCWPW1, SERINC2, MCTS1, QSOX1, CLDN3, CPNE7, AASS, AQP4, PLSCR2, KIAA0319L, CKB, ACTN3, MRI1,
PARP12, DUSP7, ZNF606, RAB26, DMKN, ESPL1, DOCK11, CLIP2, DMXL2, QPRT, KCND2, CACNA1D, NOP9, ZNF888, OGDHL, MBNL2, MARCHF4, GZF1, GHRL, TACR3, PHF21B, PAQR8, SLC61A1, PLCL1, STAT5A,
DVL1, PRDM5, DNAL4, SNAI1, CRADD, ABHD14A, ORMDL3, IBA57, ZNF408, WNT9A, SKAP2, GRIK3, ZKSCAN4, NAIF1, GREB1L, TMEM175, TBC1D9, PLPPR2, ABLIM2, TGFBI, H3C1, AOC2, H4C4, APOBEC3B, TRIM45,
NPIPA1, N4BP2L1, RASSF1, CHD4, PLIN3, PCOLCE, TMEM52, DDX20, GAA, SHOC2, BEX4, HPF1, KIAA1549, ARCN1, DNMT3A, CBX5, CYRIB, SET, SEMA4G, RBX1, PCYT1B, GLA, GNL3, KIF3C, OLFM1,
ELOF1, RAB4A, TCF7L1, STK39, ZNF134, CHRM2, VSTM4, TMEM220, GRM3, CCDC120, SEPTIN4, EFCAB10, U2AF2, SLC16A14, SLC25A35, SLC30A3, RPS9, CHD1L, SLC35F2, EHBP1L1, HMX2, UBA1, OLFML2B, INTU, BMAL1,
SUSD4, FZD8, DPH6, ARID2, MMP14, RAB33A, ADRA1A, TMEM53, HAUS7, TMEM138, ZBTB17, SYNGAP1, SENP6, SNX6, THUMPD1, PNN, ILF3, MAT2A, RPRD2, PAK1IP1, PODXL, XRCC6, PLPBP, GALNT8, POC1A,
BLOC1S2, PGM2, STK4, DPPA4, MDGA2, TMEM268, ODAD2, CACNA2D3, SEMA6B, SOX13, ARMC9, KIF7, RACGAP1, ALKAL2, TRAM2, NBN, HECTD2, PRPF19, TRIP13, FEZ1, COL4A1, SPIB, MRAS, ACTMAP, SSBP2,
LRRC17, CFAP69, KLC2, CWF19L1, HAUS5, CES2, ENTPD4
